CPC003 HCC515 24H-rimexolone-10.0
Homo sapiens, Enrichr library LINCS L1000 Chem Pert

Set type: genes differentially expressed after treatment with a drug or compound
Resource: https://clue.io/

Up-regulated or higher (57):
APEH, LGI1, NRTN, ATXN10, ADCY9, SMNDC1, RENBP, ASB4, LMO4, NRF1, PTPRK, CLSTN3, CASP6, BCAP29, WIPF2, ATP2B4, PTGDR, OGT, MAMLD1, TRIM13, ZXDC, CYP1A2, ARFIP1, BCL6, RAP1GAP,
ATP2B1, TMEM161A, PHKB, EPB41L3, CYTH1, NPHP4, CERS4, ADRA2B, CD6, AGO2, DNAJC6, ASGR2, NRSN2, RASGRF1, ZXDB, LHCGR, NOL3, ARF4, RAB11FIP2, IFRD2, ESR1, BCL7A, NQO2, DDR2, ITCH,
PRDX1, ACAA2, DNAJA2, IFT81, AOX1, APOBEC3A, BTBD2

Down-regulated or lower (87):
BTD, FRMPD4, CYLD, CALY, AMIGO2, CA14, EIF5A2, CENPA, NR0B2, LHX1, SEC63, CTTN, TRAM2, ZC2HC1C, STAMBP, BTN2A2, BOP1, NR3C1, RAB3GAP1, CMAS, PROS1, IDUA, ULK2, AFF1, ABCA5,
TFAP2A, ALDH7A1, SNHG20, DPYD, LINC03124, CDV3, KCNAB1, BCKDHB, AKR1C1, PRDX6, GFI1B, SATB1, HNRNPL, NR0B1, HAVCR1, APLNR, XPNPEP2, CRYGC, NOX4, CALU, BIN3, RAB27A, PRB1, HDC, NFIL3,
PPWD1, ASB1, CLEC4M, PPP1R14B, CARMIL1, CPNE6, DPYSL4, ADK, TRAPPC6A, ARHGEF6, DNAH17, CRYGB, RGS9, PTPN21, PYY, CENPS, ADD3, NPR2, XBP1, PIGB, GPR161, CDH18, LDLR, CD84, APAF1,
NOS3, PVR, ITSN2, COPZ1, ATRX, KIF22, MVB12B, DTX2, IMPG1, COL10A1, ERLIN1, NOSIP
